# BRD-K56957086_-666_A375_6.0_h_10.0_um

Organism: Homo sapiens
Source: Harmonizome dataset LINCS L1000 CMAP Signatures of Differentially Expressed Genes for Small Molecules
Set type: small molecule perturbation
Association: gene-small molecule associations by differential expression of gene following small molecule perturbation
Measurement: gene expression by L1000 assay

Increased expression (51):
1060P11.3, AAMDC, ANOS1, BZW2, CALM1, CD55, CDKN1A, CEACAM6, CHI3L1, CLDN10, CLU, CSRP1, CYFIP2, DHCR7, DNAJB1, FDFT1, FN1, G6PD, GLRX, GPD1L, HOPX, IFI6, IFIT1, IL32, ITM2A,
KCTD5, KIF5C, LIPA, MAN2B1, MGP, MGST3, MT1G, MT1X, MT2A, MVP, NFIL3, NOSIP, PBXIP1, PEG10, PLA2G15, PTPN1, RHOB, SEPTIN6, SERPINB9, SLC15A2, SLC1A1, SLC2A6, TUBA1A, TUBA4A, UCP2,
ZBTB18

Decreased expression (50):
AKAP8 ALDH1A3 ALDH3A1 ATF1 ATXN10 CCNB1IP1 CCND1 CHMP4A DKK1 DUSP4 ELOVL6 EMG1 FAIM FOSL1 GATAD1 GBE1 GSAP HMGA2 HOXA10 IGFBP6 ILF3 ING3 KEAP1 KRT14 KRT5
LPL LRRC41 MAFF MICALL1 MOK MSMB NFKBIA NID1 NME4 NSMAF OBSL1 OGFOD3 PER2 RCN1 SCAND1 SCRN1 SENP6 SLC25A6 SLC7A1 SUV39H1 TIMM13 TLCD3A TRIB3 USP22 VEGFA
